# BRD-A09056319_-666_MCF7_6.0_h_10.0_um

Organism: Homo sapiens
Source: Harmonizome dataset LINCS L1000 CMAP Signatures of Differentially Expressed Genes for Small Molecules
Set type: small molecule perturbation
Association: gene-small molecule associations by differential expression of gene following small molecule perturbation
Measurement: gene expression by L1000 assay

Increased expression (13):
- CHEK1 (checkpoint kinase 1)
- DAB2 (DAB adaptor protein 2)
- EGLN3 (egl-9 family hypoxia inducible factor 3)
- MFAP5 (microfibril associated protein 5)
- MXRA5 (matrix remodeling associated 5)
- PDCD4 (programmed cell death 4)
- PLEKHM1 (pleckstrin homology and RUN domain containing M1)
- PTPRE (protein tyrosine phosphatase receptor type E)
- S100A10 (S100 calcium binding protein A10)
- SLC38A1 (solute carrier family 38 member 1)
- SPTSSA (serine palmitoyltransferase small subunit A)
- SULF1 (sulfatase 1)
- ZFP36L2 (ZFP36 like 2 zinc finger CCCH-type)

Decreased expression (14):
SORD, CYBA, CRISP3, RARRES1, UGCG, STX1A, ADRB2, NME4, ENC1, OAS1, HOMER2, AKR1B1, CHGB, HLA-DMB
